Methyl Methanesulfonate-113 mg/kg in Water-Rat-Bone marrow-1d
Rattus norvegicus, Enrichr library DrugMatrix

Set type: genes differentially expressed in rat or human cells and tissues after a compound
Resource: https://ntp.niehs.nih.gov/drugmatrix/

Up-regulated or higher (302):
Tmed2, Sh3bgrl3, Arhgef18, Aldh3a2, Fcf1, Ssr2, Sparc, Emb, Diaph1, Atp5pb, Trappc2l, Inpp5d, Lyar, Dus1l, Snrpb, Zfp260, LOC120101643, Arhgef3, Smim14, Cul3, Abhd8, Lig4, Gadd45a, Mmp9, Rack1,
Psmg1, Ube2j2, Sec23b, Ccdc47, Ifit1, Alas2, RGD1561181, Sf3b3, Thoc5, Cavin2, Ttyh3, Nsun2, Zfx, Fen1, Stmp1, RT1-DMb, Lsm5, Ccdc12, Psmc2, Pdcd6ip, Gdi2, Rasa3, Ankmy2, Spp1, Rdh10,
Ankrd13c, Gsta2, Atp5mc3, Sec11a, Gpnmb, Kdelr1, Ca2, Hmga2, B3GNT1, Anxa1, Tcp1, Dnase1l3, Tmem50a, Cops4, Shmt2, RBMXRT, Il2rg, Rab29, C1qc, Micos10, Rps19, Pmpca, C1qbp, Rere, Marcks,
Hprt1, Spcs3, Snrpel1, Tspan3, Cxcl12, Ece1, Kgd4, Sult1e1, Atp5f1d, Mrps5, Tram1, RT1-Da, Pnp, Itpa, Acox1, Use1, Tpm2, Akr1a1, Sub1, Prg2, Serpina3c, Mrto4, Samd9, Bpgm, Pfdn1,
Rbpms2, Snrnp27, Dnpep, Dock8, Cd37, Rpl23, Psma1, Cfl1, Hnrnpa1, Pitpnb, Ptpn6, Psmb7, Ermp1, Cbln2, Clns1a, Cd53, Rtl8a, Tln1, Arf5, Sypl1, Vcam1, C1qb, Rpl10a, Clec4a3, Cisd1,
Srgn, Bst1, Hspa5, Mthfd2, Larp4b, Msl1, Selenop, Nipsnap3a, Sec22b, Elp2, Vps25, Dhrs11, Npm1, Cmpk1, Ivns1abp, Cd63, Pxylp1, Rab27a, Rassf5, Cnppd1, Cd1d1, Asic3, Fth1, Ckap5, Ptpn11,
Ube2b, Kmt5a, Tubb4b, Mta2, Ldha, Timm23, Ppp1r21, Stat2, Hp, Gsap, Nedd8, Nkg7, Zeb1, Stap1, Rpl10, Ammecr1l, Tuba1b, Hdac1, Tmed9, Rps10, Gpcpd1, Rec114, Ndufb11, Dnmt1, Lcp1,
LOC366772, Rab11a, Ndufa5, Sf3b2, Trim27, Stt3b, Rrp1, Il16, Septin5, Dusp7, Cd48, Abi1, Fbh1, Copb2, Snx5, Rnasel, Cox5a, Grk2, Fbxw5, Pdlim1, Sec11c, Rb1, Rnf10, C18h18orf32, Numa1,
Chtop, Rnasek, Vps72, Tbce, Ctla2a, Serbp1, Psme2, Uhrf2, Irf7, Fermt3, Fgf9, Calm3, Kel, Lyl1, Cdk1, Incenp, Cenpt, Psme1, Csrp1, Gle1, Col9a2, Ldhal1, Cyp1a2, Btf3, Alox15,
Rnps1, Fech, Ybx3, Snw1, Rpl12, Haus4, Rbm8a, Tmed7, Cnot10, Pacc1, Tmem147, Hck, Mrps23, C17h6orf62-ps1, Tpm4, Fcnb, Cnot8, Wdr12, Dnajc9, Guk1, Myh9, S100a4, Icam2, Txnip, Npy,
Hnrnpm, Pgk1, Tln2, Sult1c2a, Cma1, Kat5, C1qa, Nup93, Babam2, Osbpl9, Lcp2, Polr2g, Psma6, Snx3, Acaa2, Selenbp1, Cd74, Sike1, Cib1, Fhl1, H2ax, Cycs, Selenof, Glcci1, Calm2,
Atp6ap2, Hspe1, Mrfap1, Dennd5a, Hrg, Stk38, LOC100910973, Sdf2l1, Mknk1, Mdh2, Aurkb, Gusb, Slc45a4, Ccl6, Phb2, Arf4, Nufip1, Katnbl1, Ca3, Nek7, Vdac3, Igfbp5, Txn1, Ccdc92, Zup1,
Tagln2, Trappc13

Down-regulated or lower (298):
Cyp1b1, Sfpq, Nup210, Usf2, Flna, Xpo1, Prdx2, Farsb, Rnf139, Tubb5, Prex1, Imp4, Nrbp1, Hpn, Macir, Fancd2, Rpl29, Pabir1, Pcna, Capg, Ibsp, Pip5k1c, Kcnn4, Psmd11, Rbm39,
Coxfa4l3, Rnaset2, Dusp2, Dhrs1, Ybx1, Arl4a, Ahcy, Pts, Bach1, Cltc, LOC120102456, Ilk, Dynll1, Fbl, Sart3, Sltm, H1f0, Acta2, Cks2, Galnt2, Prpf39, Uqcrh, Mkrn1, Clk3, Ucp2,
Per1, Hemgn, Dlgap5, Rfc1, Spop, Mki67, Gda, Sap18, Plbd1, Ctbp1, Med25, Pecr, Rpl32, Abtb2, Atp5mc2, Wdr1, Usp32, Ubqln1, Eif3h, Itm2c, Pcmtd2, Baz1b, Gldc, St3gal5, Ncaph2,
Msrb1, Rps5, S100a9, Brd2, Ppp1ca, Manf, Hk1, Vdac2, Snx2, Etnk1, Tnfsf12, Mrps18b, Fmnl1, Adra2b, Samm50, Rbm17, Arl6ip5, HIAT1, Prpf38b, Ikzf5, Os9, Rac1, Psmb3, Ubqln4, F5,
Brd7, Supt16h, Dazap1, Dnaja2, Pklr, Tmcc2, Rrm1, Psme4, Fam120a, Atp5mf, Slc4a1, Myo9b, Rhog, Eif4e, Arhgap8, Usp7, Ddx27, Tpsb2, Sdcbp, Cdc50a, Slc7a1, Nup153, Kmt2b, Nipsnap1, Prph,
Alad, Mpp1, Cc2d1b, Rps20, Akt2, Rpia, Fgl2, Srrm2, Slpi, Gtpbp2, Sert1, Rapsn, Rps8, Eef1g, Slc6a18, Psmd2, Prelid1, Carhsp1, Eif2ak1, Nedd4l, Rbbp7, Hmbs, Irak1, Rpl39, Smap2,
Ceacam1, Gata1, Tle5, Gatad2b, RGD1564906, Apoa1, Gpsm3, Ccng1, Gss, Urod, Rgr, Fzd5, Rpl35a, Ptprj, Nap1l1, Tpt1, Atp6v1a, H2az2, Qki, Phospho1, Rps15, Grn, Fam111a, Cdr2, Rps11,
Ddx39a, Tardbp, Rai14, Dpf1, Lcn2, Chd8, Rcor1, Prkag1, Yipf1, Mgat3, Col1a1, Cbll1, Smad5, Srrm1, Pcsk7, Mrps35, Tbca, Bcas2, Cndp1, Clk4, Mrpl18, Ndufb7, Trak2, Mob2, Gclm,
Lyz2, Rfc2, Septin1, Slc66a2, Popdc2, Kcna2, Pbx3, Erp29, Ywhag, Tor1aip1, Vim, Ccna2, Tcp11l2, Tmem14c, Taldo1, Glod5, Syk, Dut, Chst10, Cln8, S100b, Ccr5, Xpo7, Rps17, Ppp1cc,
Mcm5, Blk, Hbs1l, Srsf5, Cotl1, Ap2m1, Ywhah, Park7, Mag, Btg2, Rps6, Glul, LOC685548, Map2k5, Fcna, Rpl21, Ndufa3, Dnajc8, Isca2, Rab11b, Atg101, Bsdc1, Ppm1f, Limd2, Capn15,
Atp5f1a, Rsad2, Cr1l, Nptxr, Psmd13, Vipr1, Wdr13, Cic, Banf1, Nlgn2, Pom121, Srd5a3, Eef1b2, Khk, Slc16a1, Atosb, Arhgap11a, Mmp14, Prf1, Atp1a3, Luc7l2, Prr13, Rps3a, Pcyt1a, Ypel4,
Creg1, Lrg1, Ssb, Hal, Ewsr1, Lrrfip2, Zc3h7a, Emc3, Cdk19, Pth2r, Hspa8, Ypel3, Lsp1, Orm1, Amfr, Nudt21, Crtc2, Ran, Mcpt1, Arhgdib, Cyb561a3, Akap17a, Atp2b1
